Gene set: LJP007 HEPG2 24H-NVP-BGJ398-10
Species: Homo sapiens
Database: Enrichr library LINCS L1000 Chem Pert
Set type: genes differentially expressed after treatment with a drug or compound
Resource: https://clue.io/

Up-regulated or higher (35):
ALDOB, ARHGEF2, ASNS, BHLHE41, CD9, CHI3L1, CRISP3, CYP1B1, DMAC2L, DUOX2, EIF4EBP1, ENC1, ETV1, FABP4, GDF15, GREM1, HOXB2, IKBKE, MAGEA12, MAGEA6, MAPK13, MMP7, MTHFD2, NPTX2, OLFM4,
PALLD, PHGDH, RHOB, SERPINA3, SORD, SOX9, SQSTM1, TCN1, TXNRD1, XIST

Down-regulated or lower (41):
ALDOA, ARHGAP29, CCNA1, CCNA2, CD1E, CD200, CD93, CLU, COL3A1, CTSH, CYP4B1, DDC, DDX3Y, DIPK1A, EIF5A, EMX2, ENPEP, ENPP2, FLRT3, GBP1, GUCY1B1, HPGD, IGFBP2, LAMA3, LOC100505650,
LSM5, MAD2L1, MATN2, NDRG1, NPY, OXTR, PALMD, PCDH9, PHACTR2, RGS5, S100A10, SCUBE2, SERPINA1, SRSF6, TMOD1, TUSC3
